Compound: protriptyline
Species: Homo sapiens
Database: DSigDB
Evidence: expression signature from Connectivity Map microarrays

Down in HL60 cells (2):
S100A8, FPR1

Up in MCF7 cells (24):
- LPIN1 (lipin 1)
- SQLE (squalene epoxidase)
- MSMO1 (methylsterol monooxygenase 1)
- GDF15 (growth differentiation factor 15)
- PHLDA1 (pleckstrin homology like domain family A member 1)
- HMGCS1 (3-hydroxy-3-methylglutaryl-CoA synthase 1)
- CEMIP (cell migration inducing hyaluronidase 1)
- TRIM2 (tripartite motif containing 2)
- MAFF (MAF bZIP transcription factor F)
- MVD (mevalonate diphosphate decarboxylase)
- WIPI1 (WD repeat domain, phosphoinositide interacting 1)
- IRF9 (interferon regulatory factor 9)
- NEU1 (neuraminidase 1)
- IFI6 (interferon alpha inducible protein 6)
- CCNG2 (cyclin G2)
- DUSP4 (dual specificity phosphatase 4)
- HMGCR (3-hydroxy-3-methylglutaryl-CoA reductase)
- ISG20 (interferon stimulated exonuclease gene 20)
- DNAJC12 (DnaJ heat shock protein family (Hsp40) member C12)
- ARFGAP3 (ARF GTPase activating protein 3)
- SCD (stearoyl-CoA desaturase)
- BHLHE40 (basic helix-loop-helix family member e40)
- DDIT4 (DNA damage inducible transcript 4)
- INSIG1 (insulin induced gene 1)

Up in PC3 cells (3):
HSPA5, INSIG1, MMP1
